Gene set: haloperidol-1203
Species: Homo sapiens
Database: Harmonizome dataset CMAP Signatures of Differentially Expressed Genes for Small Molecules
Set type: small molecule perturbation
Association: gene-small molecule associations by differential expression of gene following small molecule perturbation
Measurement: gene expression by microarray

Increased expression (99):
ABCC6, ALOX12, ARHGDIA, C3AR1, CA5BP1, CACNB3, CDC14A, CFAP410, CLCN4, CNN1, CNTLN, COL18A1, CSRNP3, DUSP1, ELAC2, ENTPD1, EPS8L1, FBLN1, FYN, GABRB2, GSK3A, H2BC11, HERPUD1, HLA-DOA, HOXA4,
IFNA14, IFT27, IL1RAPL2, IL37, INF2, INO80B, IQSEC2, ITGA2B, KLRG1, KSR1, KYNU, LMO4, LOC100129648, LOX, LTB, LYRM9, MEGF9, MFAP3L, MST1, NAGLU, NF1, NFKBIB, NIPAL2, NPRL3, NR2F6,
NUP214, PBXIP1, PEX26, PIDD1, PLD1, PLEKHO1, PPARD, PPIL2, PRELID3A, PRIM2, PRKAR1B, PRKG2, RAB11FIP3, RASSF4, RBFOX1, REC8, RETN, RGS10, RNF121, RNF39, RRN3P1, RUNX1, SBNO2, SCAPER, SCD,
SLC1A7, SLCO1B1, SMURF1, SRD5A3, SRSF1, ST6GALNAC4, TAPBP, TMEM209, TNFRSF13B, TRIM25, TRMT2A, TTC9, TUT1, UBA7, UBE3A, UBTD1, USB1, WIPF1, WNK1, ZBTB6, ZC3H7B, ZFHX2, ZNF224, ZNF695

Decreased expression (98):
- EFNA3 (ephrin A3)
- TNNI3 (troponin I3, cardiac type)
- NUS1P3 (NUS1 pseudogene 3)
- PPIP5K1 (diphosphoinositol pentakisphosphate kinase 1)
- MAGEH1 (MAGE family member H1)
- AHDC1 (AT-hook DNA binding motif containing 1)
- SCML2 (Scm polycomb group protein like 2)
- PRKX (protein kinase cAMP-dependent X-linked catalytic subunit)
- LYPD1 (LY6/PLAUR domain containing 1)
- NID2 (nidogen 2)
- PFAS (phosphoribosylformylglycinamidine synthase)
- ERN2 (endoplasmic reticulum to nucleus signaling 2)
- MRPL44 (mitochondrial ribosomal protein L44)
- DYRK4 (dual specificity tyrosine phosphorylation regulated kinase 4)
- CLIP2 (CAP-Gly domain containing linker protein 2)
- ELOVL4 (ELOVL fatty acid elongase 4)
- WDCP (WD repeat and coiled coil containing)
- TOPORS (TOP1 binding arginine/serine rich protein, E3 ubiquitin ligase)
- RBBP5 (RB binding protein 5, histone lysine methyltransferase complex subunit)
- ARHGEF28 (Rho guanine nucleotide exchange factor 28)
- TTLL12 (tubulin tyrosine ligase like 12)
- ARAF (A-Raf proto-oncogene, serine/threonine kinase)
- EDC4 (enhancer of mRNA decapping 4)
- CTSO (cathepsin O)
- RUNX1-IT1 (RUNX1 intronic transcript 1)
- ANKRD40 (ankyrin repeat domain 40)
- STX1A (syntaxin 1A)
- WASF1 (WASP family member 1)
- SPEG (striated muscle enriched protein kinase)
- TRPM4 (transient receptor potential cation channel subfamily M member 4)
- TMEM120B (transmembrane protein 120B)
- BCHE (butyrylcholinesterase)
- SCUBE3 (signal peptide, CUB domain and EGF like domain containing 3)
- MED15 (mediator complex subunit 15)
- KDM5C (lysine demethylase 5C)
- IRF1 (interferon regulatory factor 1)
- H2AC17 (H2A clustered histone 17)
- ARSJ (arylsulfatase family member J)
- GBX2 (gastrulation brain homeobox 2)
- MFSD6 (major facilitator superfamily domain containing 6)
- NINJ1 (ninjurin 1)
- SNPH (syntaphilin)
- GALK1 (galactokinase 1)
- NR1H2 (nuclear receptor subfamily 1 group H member 2)
- PCF11 (PCF11 cleavage and polyadenylation factor subunit)
- CGREF1 (cell growth regulator with EF-hand domain 1)
- ZNF468 (zinc finger protein 468)
- CADPS2 (calcium dependent secretion activator 2)
- CATSPERZ (catsper channel auxiliary subunit zeta)
- SLC9A1 (solute carrier family 9 member A1)
- KCTD7 (potassium channel tetramerization domain containing 7)
- PHLDA3 (pleckstrin homology like domain family A member 3)
- POMT1 (protein O-mannosyltransferase 1)
- CDK3 (cyclin dependent kinase 3)
- MMACHC (metabolism of cobalamin associated C)
- PAK3 (p21 (RAC1) activated kinase 3)
- PLEKHO2 (pleckstrin homology domain containing O2)
- SEC61A2 (SEC61 translocon subunit alpha 2)
- BOLA1 (bolA family member 1)
- ZNF304 (zinc finger protein 304)
- ZNF84 (zinc finger protein 84)
- GALT (galactose-1-phosphate uridylyltransferase)
- MAP9 (microtubule associated protein 9)
- PRICKLE3 (prickle planar cell polarity protein 3)
- GPR19 (G protein-coupled receptor 19)
- PC (pyruvate carboxylase)
- MAST3 (microtubule associated serine/threonine kinase 3)
- GNL1 (G protein nucleolar 1)
- IFT46 (intraflagellar transport 46)
- DFFB (DNA fragmentation factor subunit beta)
- APBB3 (amyloid beta precursor protein binding family B member 3)
- TRIM21 (tripartite motif containing 21)
- NDRG4 (NDRG family member 4)
- ZHX2 (zinc fingers and homeoboxes 2)
- TEDC2 (tubulin epsilon and delta complex 2)
- SCAMP5 (secretory carrier membrane protein 5)
- ABTB2 (ankyrin repeat and BTB domain containing 2)
- DHX57 (DExH-box helicase 57)
- MPP1 (MAGUK p55 scaffold protein 1)
- MAFG (MAF bZIP transcription factor G)
- FZD3 (frizzled class receptor 3)
- NCS1 (neuronal calcium sensor 1)
- CNKSR1 (connector enhancer of kinase suppressor of Ras 1)
- LPAR3 (lysophosphatidic acid receptor 3)
- TENM4 (teneurin transmembrane protein 4)
- GLCE (glucuronic acid epimerase)
- SNX24 (sorting nexin 24)
- CYP1A1 (cytochrome P450 family 1 subfamily A member 1)
- SCD5 (stearoyl-CoA desaturase 5)
- TMSB15A (thymosin beta 15A)
- TRIM9 (tripartite motif containing 9)
- ZNF286A (zinc finger protein 286A)
- TAGLN (transgelin)
- ANKEF1 (ankyrin repeat and EF-hand domain containing 1)
- ZNF623 (zinc finger protein 623)
- SREBF1 (sterol regulatory element binding transcription factor 1)
- STRN (striatin)
- HOXC13 (homeobox C13)
